Gene list: BRD-A19500257_geldanamycin_A549_24_h_1.11_um
Species: Homo sapiens
Database: Harmonizome dataset LINCS L1000 CMAP Signatures of Differentially Expressed Genes for Small Molecules
Set type: small molecule perturbation
Association: gene-small molecule associations by differential expression of gene following small molecule perturbation
Measurement: gene expression by L1000 assay

Increased expression (164):
1060P11.3, ABCC1, AFF1, AGT, AKAP8, ANGPT1, ANOS1, ARHGEF12, ATF7IP, AZGP1, BBOX1, BBX, BHLHE41, BRD4, CA12, CALCA, CAMK2N1, CAPN6, CAST, CAT, CBLB, CCNB1IP1, CCNG1, CDK19, CES1,
CGA, CHI3L1, CHI3L2, CLDN8, CLU, COBL, COL2A1, CRABP1, CRIM1, CRK, CRYAB, CSRP2, CX3CL1, CXCL13, CYB5R2, DAPK1, DHDDS, DLK1, DNAJB6, DPP4, DRC9, DUSP14, ECHDC2, EGFL6, EGFR,
EIF4B, EPS8L2, FAM117A, FAM30A, FBLN1, FCGRT, FGG, FOLR1, FOSL2, FTH1, FUCA1, FXR1, FZD7, GABARAPL1, GABRP, GADD45B, GATA2, GATA3, GLG1, GLUL, GOLGA8A, GOLPH3, GPC3, GPNMB, GSDME,
GUSBP11, H1-2, HMOX1, HOXA5, HSPA1A, HSPA4L, HSPA8, HSPB8, HSPD1, HSPH1, IGL, IL32, IL6ST, ITPR3, KLHDC10, KLHL24, KLK5, KRT13, KRT19, KRT5, LBH, LTF, LY6D, LY75, MAOA,
MAOB, MAP7, MAPK13, MIA, MME, MSMB, MXI1, MYB, NDRG1, NEFH, NFIL3, OPTN, P4HA1, P4HA2, PAGE4, PDZK1, PDZK1IP1, PEG3, PENK, PLBD1, PLPP3, PROM1, PRUNE1, PTN, QPRT,
RAB11FIP1, RAB9A, RAPGEF2, RARRES1, RBKS, RBM47, RETREG1, RFX5, RNPEP, RPL22, S100A10, SCGB1A1, SCPEP1, SECISBP2L, SELENOP, SERPINA3, SH3BP5, SLC11A2, SLC1A3, SNHG32, SOD2, SPINK2, SPINT2, SRSF5, ST13,
STAT6, STK26, TBL1X, TCF4, TENT5A, TF, TNFAIP6, TNNC1, TSPAN13, TSPYL5, TTC39A, TWF1, UBE2H, WSB1

Decreased expression (120):
- EPHA2 (EPH receptor A2)
- CD47 (CD47 molecule)
- PRKCA (protein kinase C alpha)
- PTGS2 (prostaglandin-endoperoxide synthase 2)
- ATP6V0B (ATPase H+ transporting V0 subunit b)
- WNT5A (Wnt family member 5A)
- PPP1R14B (protein phosphatase 1 regulatory inhibitor subunit 14B)
- PLAT (plasminogen activator, tissue type)
- ANKRD10 (ankyrin repeat domain 10)
- UBR7 (ubiquitin protein ligase E3 component n-recognin 7)
- PTPN12 (protein tyrosine phosphatase non-receptor type 12)
- GLIPR1 (GLI pathogenesis related 1)
- CCNE2 (cyclin E2)
- SDF2L1 (stromal cell derived factor 2 like 1)
- MCL1 (MCL1 apoptosis regulator, BCL2 family member)
- RPA3 (replication protein A3)
- MCM5 (minichromosome maintenance complex component 5)
- CRIP2 (cysteine rich protein 2)
- PHLDA1 (pleckstrin homology like domain family A member 1)
- CEMIP (cell migration inducing hyaluronidase 1)
- WSB2 (WD repeat and SOCS box containing 2)
- TUBB6 (tubulin beta 6 class V)
- MMD (monocyte to macrophage differentiation associated)
- FLRT2 (fibronectin leucine rich transmembrane protein 2)
- ALCAM (activated leukocyte cell adhesion molecule)
- POLR2L (RNA polymerase II, I and III subunit L)
- C7 (complement C7)
- NT5E (5'-nucleotidase ecto)
- SDC1 (syndecan 1)
- DHRS2 (dehydrogenase/reductase 2)
- PDGFRA (platelet derived growth factor receptor alpha)
- BHLHE40 (basic helix-loop-helix family member e40)
- POLE2 (DNA polymerase epsilon 2, accessory subunit)
- TNC (tenascin C)
- RFC5 (replication factor C subunit 5)
- EPHB2 (EPH receptor B2)
- IFI27 (interferon alpha inducible protein 27)
- INHBA (inhibin subunit beta A)
- HELLS (helicase, lymphoid specific)
- SERPINE1 (serpin family E member 1)
- EXOSC4 (exosome component 4)
- CFD (complement factor D)
- CXCL12 (C-X-C motif chemokine ligand 12)
- INPP4B (inositol polyphosphate-4-phosphatase type II B)
- GRIA2 (glutamate ionotropic receptor AMPA type subunit 2)
- THBD (thrombomodulin)
- IGFBP5 (insulin like growth factor binding protein 5)
- IGKC (immunoglobulin kappa constant)
- FOSL1 (FOS like 1, AP-1 transcription factor subunit)
- DKK1 (dickkopf Wnt signaling pathway inhibitor 1)
- STX1A (syntaxin 1A)
- SCGB2A1 (secretoglobin family 2A member 1)
- PLAU (plasminogen activator, urokinase)
- TNFRSF21 (TNF receptor superfamily member 21)
- SPRED2 (sprouty related EVH1 domain containing 2)
- DUSP6 (dual specificity phosphatase 6)
- THBS1 (thrombospondin 1)
- CCDC85B (coiled-coil domain containing 85B)
- SULF1 (sulfatase 1)
- SPRY2 (sprouty RTK signaling antagonist 2)
- TGFBI (transforming growth factor beta induced)
- KYNU (kynureninase)
- ELOVL1 (ELOVL fatty acid elongase 1)
- AMDHD2 (amidohydrolase domain containing 2)
- PRIM1 (DNA primase subunit 1)
- TFPI (tissue factor pathway inhibitor)
- HAL (histidine ammonia-lyase)
- ID1 (inhibitor of DNA binding 1)
- DDX10 (DEAD-box helicase 10)
- PXMP2 (peroxisomal membrane protein 2)
- TMEM223 (transmembrane protein 223)
- PLP2 (proteolipid protein 2)
- ALDH1A3 (aldehyde dehydrogenase 1 family member A3)
- RNASEH2A (ribonuclease H2 subunit A)
- IER2 (immediate early response 2)
- CHMP6 (charged multivesicular body protein 6)
- TMEM160 (transmembrane protein 160)
- METRN (meteorin, glial cell differentiation regulator)
- IFITM2 (interferon induced transmembrane protein 2)
- BRCA1 (BRCA1 DNA repair associated)
- MCUB (mitochondrial calcium uniporter dominant negative subunit beta)
- ANXA1 (annexin A1)
- GREM1 (gremlin 1, DAN family BMP antagonist)
- THBS2 (thrombospondin 2)
- CLTB (clathrin light chain B)
- TNFRSF12A (TNF receptor superfamily member 12A)
- PTPRD (protein tyrosine phosphatase receptor type D)
- AP2S1 (adaptor related protein complex 2 subunit sigma 1)
- EIF5A (eukaryotic translation initiation factor 5A)
- SERPINE2 (serpin family E member 2)
- TK1 (thymidine kinase 1)
- DLX2 (distal-less homeobox 2)
- STK17A (serine/threonine kinase 17a)
- FKBP14 (FKBP prolyl isomerase 14)
- BAMBI (BMP and activin membrane bound inhibitor)
- SLC20A1 (solute carrier family 20 member 1)
- LOC100505650
- DCXR (dicarbonyl and L-xylulose reductase)
- HAT1 (histone acetyltransferase 1)
- MAL (mal, T cell differentiation protein (MAL blood group))
- JUN (Jun proto-oncogene, AP-1 transcription factor subunit)
- AMIGO2 (adhesion molecule with Ig like domain 2)
- CDCA4 (cell division cycle associated 4)
- ASRGL1 (asparaginase and isoaspartyl peptidase 1)
- MYBL2 (MYB proto-oncogene like 2)
- MSLN (mesothelin)
- RGS1 (regulator of G protein signaling 1)
- MTHFD1 (methylenetetrahydrofolate dehydrogenase, cyclohydrolase and formyltetrahydrofolate synthetase 1)
- CCN1 (cellular communication network factor 1)
- IER3 (immediate early response 3)
- AKAP12 (A-kinase anchoring protein 12)
- AXL (AXL receptor tyrosine kinase)
- PEA15 (proliferation and apoptosis adaptor protein 15)
- ADRB2 (adrenoceptor beta 2)
- ETV1 (ETS variant transcription factor 1)
- CFH (complement factor H)
- FGF2 (fibroblast growth factor 2)
- LMCD1 (LIM and cysteine rich domains 1)
- RRM2 (ribonucleotide reductase regulatory subunit M2)
- PHLDA2 (pleckstrin homology like domain family A member 2)
